# TICAM2

Organism: Homo sapiens
Source: Harmonizome dataset LINCS L1000 CMAP CRISPR Knockout Consensus Signatures
Set type: gene perturbation
Association: gene-gene associations by differential expression of gene A following perturbation of gene B
Measurement: gene expression by L1000 assay

toll-like receptor adaptor molecule 2. TIRP is a Toll/interleukin-1 receptor (IL1R; MIM 147810) (TIR) domain-containing adaptor protein involved in Toll receptor signaling (see TLR4; MIM 603030).[supplied by OMIM, Apr 2004] (NCBI Entrez Gene Database, 353376)

Increased expression (250):
MAP7, CXCL14, SELENOP, CHEK2, FABP1, PLA2G2A, PUF60, CLCA1, GAPDH, KRT20, LGALS4, PCK1, MUC2, AKR1C3, UGT2B17, CASP2, PCSK1, CRIP1, SPON1, MAB21L2, ECI2, EPHB2, REG3A, SPINK4, NNMT,
FCGBP, GRIA2, DEFA5, LPAR1, ADAMDEC1, ADAM28, GMDS, RNASE1, GPA33, SPINK2, RBBP4, RPS5, SI, ADD3, DCK, TBL1XR1, CD200, ACKR3, HNRNPL, KRT8, ZG16, SLC26A3, MEP1A, GINS1, MAP2K6,
REG1B, POLG2, FASN, DEFA6, REG1A, F2RL1, PPA1, STX7, DCXR, GSTA1, CRIP2, SPINK1, ENO1, ASPN, PLSCR4, POLE2, CDKN2C, RCN2, COMMD10, RANBP1, EPCAM, COMMD8, IMPA2, GNAS, GAL,
CENPX, USH1C, RGS5, CYC1, DNAJC12, ACTB, PDGFD, AHCY, CCNB1, PAX6, P2RY14, NOX1, UGT2B15, SST, CHMP2B, RUVBL1, PSMB3, HPF1, ACSL5, PON3, LMO3, RPA3, PTTG1, PSMC3, UGT2A3,
SCRG1, PRIM1, CDH17, RUBCNL, GLO1, MRPL39, INSM1, MSX1, HMGB3, GPM6A, ICA1, CXADR, PRKD3, SLC35A5, BCL11A, TUBB2A, TCEA1, PLK1, CHGA, ASPH, CHKB, LACTB2, CPE, FGFR3, STMN2,
GCH1, AGTR1, ATP5F1C, A1CF, NUSAP1, TPGS2, TOX, TMEM176A, HOXB6, MT1F, LEFTY1, ESRP1, EMX2, MAP2K5, CRLF1, CRYL1, GIPC2, TFDP1, EDN3, OIP5, SLC17A3, MRPL19, ASRGL1, COMP, MFAP2,
MEN1, MALL, MT3, CARTPT, KHDRBS3, IL17RB, DCLK1, PMP22, EIF4A3, GCG, PPP2R5C, FZD5, RPS4Y1, OLFM4, BMX, ENPP2, FAM162A, EIF2S3, ARSL, VIL1, PPA2, GJA1, CPS1, HSBP1, MMRN1,
KRT19, SERPINI1, CLU, PDGFRL, MTUS1, TMEM176B, APLP1, PRDX3, VPS72, PBLD, TMEM47, ABCB1, CDC20, LASP1, HOXB7, ASH2L, GPR37, TFF3, NEK3, TMEM14B, MAT2B, MT1M, PLPBP, EAF2, GEMIN2,
SELENOW, PLAGL1, FOXF1, PEX3, PRPF6, TOMM22, CDCA3, CDC45, TPD52, AQP1, PTMA, PLS1, CTNNB1, ASF1B, RPL13, RPP40, ID1, ADH1C, GSTO1, PHF10, MRPL12, AKAP7, MRPS28, GFAP, GUCY1A1,
NUP37, BAALC, TDP2, CSE1L, SPINT2, TMX1, CDX1, ALPL, FLOT1, DACH1, SPARCL1, TMEM50B, CDT1, ADH5, NEIL3, NDUFB6, AKR7A2, NRN1, PEX2, NDUFB5, CDKN3, UGT2B28, LYL1, NUTF2, S100B

Decreased expression (250):
KRT14, ACSL1, CXCL8, S100A9, G0S2, S100A8, MX1, AZGP1, IL7R, TACSTD2, SLPI, DHRS2, HSPA1A, IFI44L, KRT15, LTF, S100A12, JMJD6, CYP1B1, NIBAN1, ITGAM, PDZK1IP1, LEF1, SEMA3C, S100P,
LCN2, TARP, CCL5, XIC, C5AR1, ISG15, TGFA, PLK2, PHLDA1, SLC6A14, IFI44, IRS1, CXCL1, DUSP5, JAK1, BST2, TNFAIP3, CCL20, CCL4, CUX1, SERPINB2, XAF1, STAT1, PLBD1, CITED2,
EGR2, CDKN1A, IL1RN, ADRB2, CSTA, STK38, PLAUR, DEFB1, KLK11, TSPYL5, TCN1, MLPH, GSDME, NFATC3, TRIB2, IFRD1, PDGFC, PIK3CD, HMOX1, TMEM45A, IRS2, COG7, ZNF91, CRISP3, PEG10,
VEGFA, BRD4, IRF9, SNAPC1, STC2, CAV1, ZMAT3, RASGRP1, BCL2A1, PTGES, SFRP1, KYNU, TM9SF3, HTRA1, TFAP2C, AMOTL2, MNDA, KRT17, CAV2, S100A11, CXCL13, ZKSCAN1, KDM6B, ZSWIM8, RUNX3,
PEG3, MMP7, SOAT1, FCN1, FLRT3, ANXA1, CD3D, OPN3, SLC38A1, IER5, MYO5A, IFIT1, CYP4B1, WNT5A, PILRB, EGR1, STK10, C7, TIGAR, NELL2, ITK, RNF167, GABRP, GABARAPL1, IFI27,
LBH, GDF15, BASP1, HEATR1, CLEC11A, MICAL1, MIR22HG, RRAGD, FOXO1, NPIPA1, GZMA, GSPT1, IL1B, MAP9, BCL3, CHI3L1, SLC35D1, ZNF394, NKG7, TNFAIP2, MSMB, DEFA4, HECA, NCF2, HSPH1,
AKAP9, TGM2, RCBTB2, ATXN7, FHOD3, RCAN1, GOLGA8A, HERC5, COL16A1, INPP4B, GREB1, HLA-DQA1, ZC3H12A, PGGHG, GPRC5A, LGALS3BP, TRIM29, SLC19A2, P4HA2, LY96, WWC2, MLLT11, TMEM131L, CDH3, ADCY9,
FOSL2, EMC3, INSR, CD52, STUB1, ZFP36L1, LYPD1, FUS, NEFH, SCUBE2, PSME4, IFI16, ACADVL, IFIT3, TRIM22, VCL, ALOX5, NRBF2, DVL3, EMP3, TNFSF10, NKX3-1, TBC1D9, EIF2AK3, MXRA7,
KRT23, CRYAB, CREBBP, ECHDC2, RAD23B, FCGR3B, BTG1, HSPB8, STK26, PIP, ALOX5AP, KAZN, PKD1P1, AGRN, DNAJB2, IL6ST, DEGS1, FGR, TIMP1, NMRK1, ADGRL2, RRBP1, MMP9, ZBTB43, FXYD3,
CEACAM6, LRRFIP1, KMT5B, ROBO1, ZYX, ELF5, ARHGEF12, SMS, CA12, SERTAD2, CTSD, H2BC5, ZNF430, NCOA3, MYBPC1, HBEGF, RELB, MICALL1, SRRM2, TRIP6, GATAD2A, RAPGEF2, NXF1, FCER1G, AKAP12

Link: https://ncbi.nlm.nih.gov/gene/353376
